NDUFB8
Homo sapiens, Harmonizome dataset LINCS L1000 CMAP CRISPR Knockout Consensus Signatures

NADH dehydrogenase (ubiquinone) 1 beta subcomplex, 8, 19kDa.  (NCBI Entrez Gene Database, 4714)

Link: https://ncbi.nlm.nih.gov/gene/4714
Set type: gene perturbation
Association: gene-gene associations by differential expression of gene A following perturbation of gene B
Measurement: gene expression by L1000 assay

Increased expression (250):
STK10, ANXA3, XIC, HSPA1A, LTF, NFATC3, SCGB1D2, SCGB2A1, PCNA, OLFM4, MMP9, AZGP1, ITGAM, GOLM1, CANT1, GNAS, SELENOP, MPPED2, ESR1, SCGB2A2, CHI3L1, TCN1, ALB, CEACAM8, DEFA4,
KRT19, CTSG, SNAI2, GALNT3, CA2, KRT15, ANO1, G0S2, RESF1, ELANE, FMOD, GRIA2, HACD3, MSX1, GSTA1, MPO, PERP, CDC42, CDS2, TIMP1, MS4A3, SERPINA1, TOM1L1, IFI27, TRIB3,
ABAT, CFI, STEAP1, GATM, S100A10, UGT2B28, ADGRL2, CEACAM1, HSD17B6, SERPINB2, AZU1, MAGEA4, PAK1, WLS, LGALS4, SC5D, CLC, CCND2, DSP, GSTK1, OPN3, GPM6B, ARG2, CPD, CES1,
IQGAP2, PJA1, ETS1, CXCL8, GUSBP3, TAGLN, GBA1LP, GATA6, TYMS, S100A12, ZNF281, NIT1, CD14, FCN1, CCNA2, CSTA, HSPA5, FGFR2, SH3BGRL3, ANKRD11, FKBP4, MDM2, GSDMB, PON3, ORM1,
C3AR1, H2BC5, GOLGA8A, SLC2A10, ALDOB, TPM4, RALGPS2, CNOT4, NHERF1, ARG1, MMP8, PRTN3, ADAT1, POLR2D, CHST15, CEACAM6, DUSP4, AQP9, IDH3B, FGD6, MAFB, ANXA2, GARS1, FOXO1, MYO1B,
CUL1, SSX1, TMEM45A, GASK1B, PXDN, TARP, DCLRE1C, EGFL6, ITGA6, VPS16, TMEM230, NOP56, EMP1, HSPA2, S100A9, SLPI, HSPA9, IFI30, CHD7, LYST, PEG3, HSPA6, NBPF10, CDA, SIRT3,
NOTCH2, BPI, NAA15, RGS16, CRABP2, ADH1C, AKR1B10, TFF3, DCN, HP, CCL4, ORMDL2, CALD1, ARNT2, NCF2, PIGB, MMD, AADAC, IFI16, SYCP2, KRT18, CUX1, DMXL2, NPIPB3, LCN2,
SUPV3L1, FCGBP, ISLR, WASHC4, ALDH1A1, ALOX5AP, ECHDC3, PAGE4, PSMF1, ZNF91, IL32, MYCBP, LAMP5, CUL3, PIAS1, ZKSCAN1, TSPAN5, NNT, ZFP36, NOTCH2NLA, REG3A, LUM, ANKRD10, CYP4B1, ISL1,
PPID, FIS1, PENK, CASP8, GCNT3, CSNK1A1, LRIG1, LINC00623, ESYT1, PCLAF, SERPINA5, SOX4, WASL, IFITM3, TPD52, ADIPOR2, SLC39A6, APOA1, EXT1, TPP1, ABHD3, CDS1, WT1, CAPZB, ADSL,
ZC3HAV1, PPP2R5E, BACH2, MXRA7, HYOU1, JMJD1C, FCER1G, SRSF1, CFD, PDGFC, RASA2, C4BPB, DNAJC3, FNDC3B, ALG8, STC2, PRKCB, CPB1, LONP2, KIN, GABRP, VNN1, MARCO, SFRP4, KCTD12

Decreased expression (250):
AQP3, TBC1D31, MAL, PROM1, MEF2C, ABCC4, SCD, IGFBP5, AQP1, PRUNE2, PSIP1, CXCL9, CXCL14, SIK1, SPOCK1, FXYD2, TGFA, LAMP3, PTK2, YBX3, TXNDC9, BACE2, CIT, PIN1, NPR3,
PADI2, JAG2, BHLHE41, FADS1, FZD6, SPINT2, SELENOW, AXL, TYRP1, PPP1R3C, FABP7, CTSH, SLC6A8, NOTCH3, KCNN4, CDH6, SORBS3, CRIP2, AKT1, SEPTIN10, KRT7, RPS4Y1, PRDX4, DLK1, LIMCH1,
TBC1D4, CYB5A, BAG1, LGALS9, ARHGEF10, CLDN10, RPS6KA1, EPS8, IDO1, SIVA1, PFKM, CCP110, RFNG, FST, PRKCQ, ASCL1, AKR7A2, CBR3, DNAJC6, PIR, SDC4, GNG10, MAP7, DEPP1, MPHOSPH9,
AHR, CD3D, SMARCD2, AHNAK2, CDCA4, MELK, ADGRG6, AKR1C3, LMO2, AKR1C1, BGN, CD4, BIN1, NDRG1, CCL22, ST18, IMPA2, COX15, KDM5D, AHI1, SPARC, CD1B, RFK, NVL, GBA3,
GTPBP1, KAZN, TRIOBP, VEGFA, NIPSNAP1, TMED3, SSBP2, MDFIC, LTBP2, LMO3, CYP24A1, NINJ2, POPDC3, RCAN1, MAPKAPK3, PSAP, CYB5R3, ABHD4, REXO5, DDR2, LZTFL1, SAP18, TMEM38B, SFTPC, EIF4EBP1,
EAF2, NOP53, RAB21, PLD3, SERPINB6, ETFB, BASP1, SREBF1, THOC7, SLC47A1, ACVR1B, HGH1, HSDL2, GMDS, DDIT4, ARHGAP22, P3H2, AVPI1, ZBTB18, NRCAM, HBS1L, FAM216A, H2AZ2, RAMP3, ST13,
TM9SF3, GFUS, CRLF1, TNFAIP3, LRP4, GALNT14, HTRA1, ENO1, MRPL57, SNCA, SKIC8, GLRX5, FSCN1, LMCD1, S100A7, SEC63, PIP5K1B, MEN1, BPIFA1, GGA1, SLC37A4, CD3E, TNS3, KCNJ15, PCSK1N,
H1-0, WFDC1, SLIT1, BIRC2, TUBB2A, MAP4, CFLAR, CRIPT, IL15, UQCRH, MLF1, HSP90B2P, SV2A, UBAP2, PRKD3, MCF2L, UBAC1, RAB31, TFPI, RFC5, ANOS1, STOML2, C3, CD1E, NFIB,
MMP3, CR2, PYGB, SREBF2, ACADM, IL7R, COMT, ACKR3, ST8SIA4, NTS, RARRES1, KLHL9, GCAT, MZB1, MED13L, AKT3, ECT2, LBH, ELF3, POLR2E, CIRBP, NEBL, THOC5, ALDH3B1, SLC14A1,
DCUN1D4, RTN2, BAMBI, CDK2AP1, LHFPL6, TSC22D1, PAIP2B, TP53, KYNU, PTP4A2, VWA8, RPIA, PPARGC1A, DRAM1, DRC9, MFAP3L, FGFR3, CD7, KCNS3, ABLIM1, BMI1, BHMT, FAR2, CA9, TCTN2
